Organism: Homo sapiens
Source: Enrichr library Drug Perturbations from GEO
Set type: genes differentially expressed after treatment with a drug or compound
Resource: http://www.ncbi.nlm.nih.gov/geo/

Up-regulated or higher (221):
ADM, ADRM1, AGPAT2, AGR2, AKAP5, AP1M2, APOBEC3B, ARHGDIB, ARL4D, ASF1B, ATP6V0B, B3GAT3, BMF, BTG2, C1orf54, C1R, C1S, CA11, CABYR, CALHM5, CCDC142, CCNE2, CDC25A, CDCA5, CDK2,
CEACAM1, CENPBD1P, CENPO, CEP19, CLIC5, CLK1, CLSPN, CLTRN, COCH, CRABP2, CRIP2, CRYAB, CSRNP2, CTAGE1, CTSV, CXCR4, CYB5R1, CYP2B6, DMPK, DNAJB1, DNAJC22, DONSON, DPF1, DTX3L, DUSP1,
DUSP10, E2F2, E2F7, E2F8, EGR1, EIF1AD, EIF5A2, ELF3, EMP1, EMP2, EMP3, ERRFI1, ESCO2, ETNK2, FAM111B, FAM187A, FAM53C, FGFR3, FOS, FOXO4, GBA1, GBA1LP, GEM, GINS3, GJA5,
GJC1, GNG11, GNL1, GPANK1, GPR162, H3C8, HBEGF, HCAR1, HCP5, HEXIM1, HOXA2, HOXC13, HOXC9, HSPA1A, HSPA1B, HSPA2, HSPB8, ID1, ID2, ID3, IER2, IFI35, IFI6, IL23A, IL6R,
INA, IP6K1, IRF1, JUN, JUNB, KCNJ16, KCTD11, KDELR3, KLF10, KLHDC8B, KRT13, KRT80, LAMC2, LCK, LINC00324, LINC01128, LINC02870, LIPH, LOC653653, LOC731157, LRP10, LRRC31, LRRTM2, MAP1A, MAP1LC3C,
MCAM, MCOLN3, MED31, MFAP4, MICB, MLLT11, MR1, NFKBIZ, NIPAL1, NPY1R, NTS, OAZ2, OLR1, ORAI2, OTULINL, PDZK1, PEA15, PGBD2, PHF1, PI3, PIM2, PKMYT1, PLP2, PPP1R15A, PSMC3IP,
RAB39A, RAB5IF, RASSF2, RENBP, RFLNB, RFPL4A, RHBDD2, RIC8A, RNASEL, RND1, RND2, RNFT1, RSRP1, RTL5, RUSC1, SAMD9, SCARNA17, SELENBP1, SERTAD1, SERTAD3, SERTAD4, SGK1, SLC20A1, SLC38A3, SLC40A1,
SLC41A1, SLC61A1, SLF2, SLPI, SMUG1, SNAI1, SNORA61, SNORD45C, SNORD74, SNRNP25, SRPX2, STK17A, STRA6, TAOK2, TCEAL2, TCTA, TENT5C, TFPI2, THBS1, TK1, TMEM40, TMUB2, TNFAIP2, TNFRSF12A, TNNC1,
TOR1B, TP53INP1, TRIM45, TSPYL2, TUFT1, UCK1, UNC13D, VPS18, WSB1, YPEL3, ZFP36, ZIK1, ZNF10, ZNF222, ZNF230, ZNF345, ZNF443, ZNF48, ZNF530, ZNF641, ZNF799

Down-regulated or lower (379):
ACACA, ACTA2, ADAM22, ADAMTS12, ADAMTS3, ADAMTS9, ADCK1, ADGRL2, ADGRL3, ADK, AK7, AKAP6, ALDH1A2, ALPK1, ANK2, ANK3, ANKMY2, ANO10, ANOS1, APBB2, ARB2A, ARFGEF3, ARHGAP24, ARHGAP26, ARHGAP28,
ARHGAP6, ARL15, ARMH4, ARSB, ARSG, ASNS, ATG10, ATP8A1, ATRNL1, B3GALT1, BABAM2, BBS9, BCAS3, BCKDHB, BLNK, BMP7, BMPR1B, BZW2, CAB39L, CACNA2D1, CACNA2D2, CADPS2, CALCRL, CAMK2D, CAMK4,
CAMKMT, CAPN13, CARMIL1, CARS1, CAT, CCDC171, CCDC91, CDH13, CDH2, CDH20, CDK14, CDK6, CDKAL1, CDKL2, CFI, CHAC1, CHRDL1, CLDN16, CLYBL, CMSS1, CNTN1, CNTN4, COL26A1, COL4A4, COL5A2,
COLEC12, COMMD1, COMMD10, CPPED1, CPQ, CPS1, CREB3L2, CRYL1, CTH, CUX1, DAAM1, DDR2, DDX60, DENND1B, DEPTOR, DIAPH2, DNER, DNM3, DOCK1, DOCK4, DOK5, DPH5, DPH6, DPP10, DPYD,
DTD1, DTWD2, DYM, ECPAS, EFNA5, ELAPOR2, ELP4, EML5, EMX2, ENOX2, ENPP2, EPRS1, ERBB4, ESRRG, EXOC4, EXOC6B, FAM13C, FARP1, FARS2, FBN2, FCGBP, FGF12, FGF18, FGGY, FHOD3,
FN1, FRAS1, FREM2, FRY, FTO, FUT8, GABRB2, GALC, GALNT13, GALNT14, GALNT18, GALNT2, GARS1, GBE1, GDA, GHR, GJA1, GLB1L2, GLDC, GLIS3, GMDS, GNG7, GOLIM4, GPC3, GPC5,
GPHN, GPM6A, GPM6B, GRIP1, H2BC14, HGD, HHAT, HIPK2, HK2, HLF, HS6ST1, HS6ST2, HTR2B, HYOU1, IARS1, IGF1R, IGFBP5, IL1R1, IMMP2L, INPP4B, IQGAP2, ITGA2, ITPR1, ITPR2, KCNIP1,
KCNJ3, KCNQ5, KCNT2, KDM4C, KICS2, KIZ, KLRF1, L3MBTL4, LAMA1, LAMA4, LAMB1, LAMP3, LARGE1, LMO3, LOC100420587, LOC286297, LOC613266, LPP, LRBA, LRFN5, LRRC49, LRRC69, LTBP1, MACROD1, MACROD2,
MAGI1, MAMDC2, MAML3, MAN2A1, MAP2K5, MAP2K6, MBD5, MBIP, MCTP1, MGAT5, MIPEP, MMP7, MOB3B, MOXD1, MPP7, MSI2, MTHFD1L, MYLK, MYO1D, NBAS, NBEA, NCALD, NEGR1, NELL2, NEXMIF,
NFIA, NME7, NNMT, NRP1, NTN4, NUBPL, NUPR1, OS9, PAM, PAN2, PAPPA2, PAX2, PBX1, PCCA, PCDHB6, PCP4, PDE1C, PDE3B, PDGFD, PDIA5, PEPD, PHACTR1, PIEZO2, PIGN, PITPNC1,
PLA2G4A, PLCB1, PLCH1, PLXDC2, PLXNA2, PPM1L, PPP1R9A, PREX2, PRKCA, PRKCB, PRKD1, PRKDC, PRODH, PRSS35, PSAT1, PSD3, PTPN14, PTPRG, PTPRK, PTPRM, PTPRN2, QTMAN, R3HDM2, RAB11FIP2, RABGAP1L,
RAD51B, RBMS3, RGS7BP, RHEX, RIN2, RNF144B, RNF180, ROBO1, RPL36AP40, RPS6KA2, RSRC1, RSU1, SBF2, SCAPER, SCFD2, SCN2A, SEMA3C, SEMA3E, SEMA5A, SENP7, SERPINA3, SGPP2, SHISA2, SHISA3, SIL1,
SIPA1L1, SLC25A21, SLC35D4, SLC35F1, SLC39A10, SLC39A11, SLC7A11, SLC7A5, SLC8A1, SLCO3A1, SLIT2, SMOC2, SMYD3, SND1, SNTB1, SNX29, SNX29P1, SORL1, SOSTDC1, SPON1, SPP1, SPTLC3, SRPX, SSBP2, ST6GALNAC3,
STC1, STC2, STK39, STX8, SUCLG2, SUGCT, SUPT3H, SYNE2, TAFA4, TBC1D5, TBL1X, TBXAS1, TCF4, TENM3, TFPI, THADA, THSD4, TLN2, TMEM108, TMEM117, TMEM207, TMEM232, TMEM45A, TMTC1, TMTC2,
TNC, TPK1, TRAPPC9, TSGA13, TSHR, TSPAN7, TSPAN8, TTC27, TTC28, UGT2B10, UGT2B7, UNC13B, UNC79, UST, UTP20, UTRN, VEPH1, VPS13B, VPS13C, VWA8, WDPCP, WDR72, WIPI1, WWOX, YARS1,
ZC3H12B, ZFAND1, ZNF25, ZRANB3

Gene set: cisplatin DB00515 human GSE47856 sample 3152
Study: GSE47856
